BAY1125976_SNU-1
Homo sapiens, Harmonizome dataset Tahoe Therapeutics Tahoe 100M Perturbation Atlas

BAY1125976 perturbation in SNU-1 cell line (Tahoe Therapeutics)

Set type: drug perturbation
Association: gene-drug perturbation associations by differential expression of gene following drug perturbation
Measurement: gene expression by RNA-seq

Increased expression (100):
PKM, TMSB4X, PPP1R15A, PDE4D, RPL3, ZNF608, ANXA1, MYH9, SPTAN1, HSP90AA1, EZR, HNRNPA1, SPTBN1, HNRNPA2B1, DSCAM, APLP2, MKI67, SRRM2, FAT1, MYO5C, HSP90AB1, SSBP2, H1-4, SYNE2, ENO1,
IFI16, CENPF, ANLN, MYL6, SLC9D1, LOC102724023, LDHA, STAT1, SAMD4A, RPL4, INTS6, ASPH, TPM4, NFE2L2, PDGFC, RRM2, EEF1A1, ID3, FER1L6, BNIP3, FBLN2, RPS2, NFAT5, CENPE, ZNF217,
CCDC88A, EIF4G2, PRDX2, AMOTL2, RPL7, TPM3, BRD2, VCL, EXT1, RPS15A, B2M, HSPA8, PGK1, TEAD1, PRELID2, CKAP2, FN1, CEP250, HDAC9, SET, SON, MICAL2, PPFIBP1, TPI1, MYOF,
PTMS, PDCD6IP, KLC1, PRKDC, NRDC, JUN, CALM1, PLK2, EIF4G1, TRIP12, TOP2A, NACA, RPS12, RCN1, DYNC1H1, PTPN11, CLIP1, HDGF, HADHA, EGFR, YWHAZ, CEP350, ERRFI1, AKAP12, KMT2A

Decreased expression (100):
- GAPDH (glyceraldehyde-3-phosphate dehydrogenase)
- CPED1 (cadherin like and PC-esterase domain containing 1)
- RBMS3 (RNA binding motif single stranded interacting protein 3)
- IMMP2L (inner mitochondrial membrane peptidase subunit 2)
- PDE4B (phosphodiesterase 4B)
- CACNB4 (calcium voltage-gated channel auxiliary subunit beta 4)
- BMP10 (bone morphogenetic protein 10)
- INPP4B (inositol polyphosphate-4-phosphatase type II B)
- ENOX1 (ecto-NOX disulfide-thiol exchanger 1)
- FLNB (filamin B)
- B3GALT1 (beta-1,3-galactosyltransferase 1)
- NBEA (neurobeachin)
- MTHFD1L (methylenetetrahydrofolate dehydrogenase (NADP+ dependent) 1 like)
- DLG1 (discs large MAGUK scaffold protein 1)
- CAMKMT (calmodulin-lysine N-methyltransferase)
- EVI5 (ecotropic viral integration site 5)
- TNFRSF11B (TNF receptor superfamily member 11b)
- TPT1 (tumor protein, translationally-controlled 1)
- GPHN (gephyrin)
- PABPC1 (poly(A) binding protein cytoplasmic 1)
- NFIA (nuclear factor I A)
- RPL35A (ribosomal protein L35a)
- RBPJ (recombination signal binding protein for immunoglobulin kappa J region)
- NPAS2 (neuronal PAS domain protein 2)
- WSB1 (WD repeat and SOCS box containing 1)
- EXOC6B (exocyst complex component 6B)
- TTC28 (tetratricopeptide repeat domain 28)
- RPLP0 (ribosomal protein lateral stalk subunit P0)
- ZCCHC7 (zinc finger CCHC-type containing 7)
- HSPA5 (heat shock protein family A (Hsp70) member 5)
- NF1 (neurofibromin 1)
- SCD (stearoyl-CoA desaturase)
- TCF12 (transcription factor 12)
- ALDH1A2 (aldehyde dehydrogenase 1 family member A2)
- PTPRG (protein tyrosine phosphatase receptor type G)
- LPP (LIM domain containing preferred translocation partner in lipoma)
- SBF2 (SET binding factor 2)
- KPNB1 (karyopherin subunit beta 1)
- NEBL (nebulette)
- ZBTB20 (zinc finger and BTB domain containing 20)
- GLI3 (GLI family zinc finger 3)
- SHC1 (SHC adaptor protein 1)
- TOMM20 (translocase of outer mitochondrial membrane 20)
- MSI2 (musashi RNA binding protein 2)
- DIAPH2 (diaphanous related formin 2)
- GCNT1 (glucosaminyl (N-acetyl) transferase 1)
- FHIT (fragile histidine triad diadenosine triphosphatase)
- SPIDR (scaffold protein involved in DNA repair)
- ZMYM2 (zinc finger MYM-type containing 2)
- RBM39 (RNA binding motif protein 39)
- ZEB1 (zinc finger E-box binding homeobox 1)
- PTMA (prothymosin alpha)
- SLC1A3 (solute carrier family 1 member 3)
- SPRY4 (sprouty RTK signaling antagonist 4)
- ACACA (acetyl-CoA carboxylase alpha)
- DENND1A (DENN domain containing 1A)
- LIMD1 (LIM domain containing 1)
- RPS21 (ribosomal protein S21)
- N4BP2L2 (NEDD4 binding protein 2 like 2)
- HSPA9 (heat shock protein family A (Hsp70) member 9)
- CCND1 (cyclin D1)
- RHBDD1 (rhomboid domain containing 1)
- MINDY2 (MINDY lysine 48 deubiquitinase 2)
- ATP1B3 (ATPase Na+/K+ transporting subunit beta 3)
- PPP2R2A (protein phosphatase 2 regulatory subunit Balpha)
- TRERF1 (transcriptional regulating factor 1)
- KHDRBS1 (KH RNA binding domain containing, signal transduction associated 1)
- ELOVL5 (ELOVL fatty acid elongase 5)
- MBNL1 (muscleblind like splicing regulator 1)
- PNISR (PNN interacting serine and arginine rich protein)
- RPS23 (ribosomal protein S23)
- EHBP1 (EH domain binding protein 1)
- P4HB (prolyl 4-hydroxylase subunit beta)
- RPS24 (ribosomal protein S24)
- ASXL1 (ASXL transcriptional regulator 1)
- SLC38A2 (solute carrier family 38 member 2)
- GNAS (GNAS complex locus)
- CSDE1 (cold shock domain containing E1)
- RPL34 (ribosomal protein L34)
- USP3 (ubiquitin specific peptidase 3)
- CCNI (cyclin I)
- RPS13 (ribosomal protein S13)
- HMGA1 (high mobility group AT-hook 1)
- PICALM (phosphatidylinositol binding clathrin assembly protein)
- MYO5A (myosin VA)
- CMSS1 (cms1 ribosomal small subunit homolog)
- RTN4 (reticulon 4)
- ZFAND3 (zinc finger AN1-type containing 3)
- ATP9B (ATPase phospholipid transporting 9B)
- TXNRD1 (thioredoxin reductase 1)
- S100A6 (S100 calcium binding protein A6)
- ARID1B (AT-rich interaction domain 1B)
- ANKRD11 (ankyrin repeat domain 11)
- EXOC4 (exocyst complex component 4)
- RPL11 (ribosomal protein L11)
- AHI1 (Abelson helper integration site 1)
- GNPDA1 (glucosamine-6-phosphate deaminase 1)
- ZNF292 (zinc finger protein 292)
- GOLGA4 (golgin A4)
- TAS2R14 (taste 2 receptor member 14)
